Set: Ataluren_NCI-H23
Species: Homo sapiens
Database: Harmonizome dataset Tahoe Therapeutics Tahoe 100M Perturbation Atlas
Description: Ataluren perturbation in NCI-H23 cell line (Tahoe Therapeutics)
Set type: drug perturbation
Association: gene-drug perturbation associations by differential expression of gene following drug perturbation
Measurement: gene expression by RNA-seq

Increased expression (100):
- HSP90AB1 (heat shock protein 90 alpha family class B member 1)
- TXNRD1 (thioredoxin reductase 1)
- EEF2 (eukaryotic translation elongation factor 2)
- ERRFI1 (ERBB receptor feedback inhibitor 1)
- PABPC1 (poly(A) binding protein cytoplasmic 1)
- TFPI2 (tissue factor pathway inhibitor 2)
- MYH9 (myosin heavy chain 9)
- MCL1 (MCL1 apoptosis regulator, BCL2 family member)
- NPM1 (nucleophosmin 1)
- EEF1A1 (eukaryotic translation elongation factor 1 alpha 1)
- KDM3A (lysine demethylase 3A)
- CSDE1 (cold shock domain containing E1)
- HNRNPA1 (heterogeneous nuclear ribonucleoprotein A1)
- PCBP2 (poly(rC) binding protein 2)
- OGA (O-GlcNAcase)
- KPNA4 (karyopherin subunit alpha 4)
- XPO1 (exportin 1)
- TPM3 (tropomyosin 3)
- NIPBL (NIPBL cohesin loading factor)
- MORF4L2 (mortality factor 4 like 2)
- PGK1 (phosphoglycerate kinase 1)
- KRT18 (keratin 18)
- RAD51B (RAD51 paralog B)
- BNIP3L (BCL2 interacting protein 3 like)
- RICTOR (RPTOR independent companion of MTOR complex 2)
- ANO6 (anoctamin 6)
- HNRNPU (heterogeneous nuclear ribonucleoprotein U)
- CLTC (clathrin heavy chain)
- ELL2 (elongation factor for RNA polymerase II 2)
- PRKDC (protein kinase, DNA-activated, catalytic subunit)
- KMT2C (lysine methyltransferase 2C)
- AKAP12 (A-kinase anchoring protein 12)
- KTN1 (kinectin 1)
- IPO7 (importin 7)
- HSPA8 (heat shock protein family A (Hsp70) member 8)
- PCLO (piccolo presynaptic cytomatrix protein)
- USP9X (ubiquitin specific peptidase 9 X-linked)
- STK4 (serine/threonine kinase 4)
- YBX3 (Y-box binding protein 3)
- CSNK1A1 (casein kinase 1 alpha 1)
- HNRNPA2B1 (heterogeneous nuclear ribonucleoprotein A2/B1)
- PDIA6 (protein disulfide isomerase family A member 6)
- SNRNP200 (small nuclear ribonucleoprotein U5 subunit 200)
- HERC4 (HECT and RLD domain containing E3 ubiquitin protein ligase 4)
- ITGB1 (integrin subunit beta 1)
- LDHA (lactate dehydrogenase A)
- KDM7A (lysine demethylase 7A)
- MARCHF4 (membrane associated ring-CH-type finger 4)
- TRIP12 (thyroid hormone receptor interactor 12)
- SF3B1 (splicing factor 3b subunit 1)
- DST (dystonin)
- TOP2A (DNA topoisomerase II alpha)
- NFAT5 (nuclear factor of activated T cells 5)
- ASH1L (ASH1 like histone lysine methyltransferase)
- PPP6R3 (protein phosphatase 6 regulatory subunit 3)
- OGT (O-linked N-acetylglucosamine (GlcNAc) transferase)
- MKI67 (marker of proliferation Ki-67)
- SMAP1 (small ArfGAP 1)
- GFPT1 (glutamine--fructose-6-phosphate transaminase 1)
- RTN4 (reticulon 4)
- LUC7L2 (LUC7 like 2, pre-mRNA splicing factor)
- YES1 (YES proto-oncogene 1, Src family tyrosine kinase)
- GRAMD1B (GRAM domain containing 1B)
- JMJD1C (jumonji domain containing 1C)
- ZNF638 (zinc finger protein 638)
- ZFC3H1 (zinc finger C3H1-type containing)
- PTP4A2 (protein tyrosine phosphatase 4A2)
- KLF7 (KLF transcription factor 7)
- MYO6 (myosin VI)
- YWHAZ (tyrosine 3-monooxygenase/tryptophan 5-monooxygenase activation protein zeta)
- UBR4 (ubiquitin protein ligase E3 component n-recognin 4)
- BRWD3 (bromodomain and WD repeat domain containing 3)
- SMARCC1 (SWI/SNF related BAF chromatin remodeling complex subunit C1)
- YWHAE (tyrosine 3-monooxygenase/tryptophan 5-monooxygenase activation protein epsilon)
- RAB6A (RAB6A, member RAS oncogene family)
- PFDN2 (prefoldin subunit 2)
- TRIO (trio Rho guanine nucleotide exchange factor)
- WNK1 (WNK lysine deficient protein kinase 1)
- CCNL1 (cyclin L1)
- NCAPD2 (non-SMC condensin I complex subunit D2)
- SERINC3 (serine incorporator 3)
- EPN2 (epsin 2)
- PREPL (prolyl endopeptidase like)
- DYNC1H1 (dynein cytoplasmic 1 heavy chain 1)
- PPME1 (protein phosphatase methylesterase 1)
- SPTAN1 (spectrin alpha, non-erythrocytic 1)
- MACF1 (microtubule actin crosslinking factor 1)
- BBX (BBX high mobility group box domain containing)
- UBC (ubiquitin C)
- RLIM (ring finger protein, LIM domain interacting)
- CKAP5 (cytoskeleton associated protein 5)
- MSH2 (mutS homolog 2)
- TAX1BP1 (Tax1 binding protein 1)
- SMAD3 (SMAD family member 3)
- TIPARP (TCDD inducible poly(ADP-ribose) polymerase)
- RPL3 (ribosomal protein L3)
- HSPD1 (heat shock protein family D (Hsp60) member 1)
- DNAJC5 (DnaJ heat shock protein family (Hsp40) member C5)
- MSH6 (mutS homolog 6)
- NUP58 (nucleoporin 58)

Decreased expression (100):
- GAPDH (glyceraldehyde-3-phosphate dehydrogenase)
- TMSB10 (thymosin beta 10)
- PDE4D (phosphodiesterase 4D)
- THSD4 (thrombospondin type 1 domain containing 4)
- PTMA (prothymosin alpha)
- POTEF (POTE ankyrin domain family member F)
- ITPR2 (inositol 1,4,5-trisphosphate receptor type 2)
- MTHFD1L (methylenetetrahydrofolate dehydrogenase (NADP+ dependent) 1 like)
- PDE10A (phosphodiesterase 10A)
- IFI6 (interferon alpha inducible protein 6)
- RPLP1 (ribosomal protein lateral stalk subunit P1)
- SEMA3C (semaphorin 3C)
- TANC2 (tetratricopeptide repeat, ankyrin repeat and coiled-coil containing 2)
- NCOA7 (nuclear receptor coactivator 7)
- RPL35A (ribosomal protein L35a)
- RPL5 (ribosomal protein L5)
- ACTG1 (actin gamma 1)
- IMMP2L (inner mitochondrial membrane peptidase subunit 2)
- SHANK2 (SH3 and multiple ankyrin repeat domains 2)
- CSGALNACT1 (chondroitin sulfate N-acetylgalactosaminyltransferase 1)
- RPS15 (ribosomal protein S15)
- RPS21 (ribosomal protein S21)
- SCD (stearoyl-CoA desaturase)
- OSMR (oncostatin M receptor)
- EIF5B (eukaryotic translation initiation factor 5B)
- PRH1 (proline rich protein HaeIII subfamily 1)
- PNPT1 (polyribonucleotide nucleotidyltransferase 1)
- HLA-B (major histocompatibility complex, class I, B)
- RPS27 (ribosomal protein S27)
- DENND5B (DENN domain containing 5B)
- HMGA2 (high mobility group AT-hook 2)
- TPM4 (tropomyosin 4)
- RPL19 (ribosomal protein L19)
- RPL28 (ribosomal protein L28)
- GNAS (GNAS complex locus)
- PFN1 (profilin 1)
- GNB1 (G protein subunit beta 1)
- NHS (NHS actin remodeling regulator)
- FTL (ferritin light chain)
- RYR3 (ryanodine receptor 3)
- RPS19 (ribosomal protein S19)
- PITPNC1 (phosphatidylinositol transfer protein cytoplasmic 1)
- RPL12 (ribosomal protein L12)
- SENP6 (SUMO specific peptidase 6)
- EGR1 (early growth response 1)
- HELZ2 (helicase with zinc finger 2)
- RPL38 (ribosomal protein L38)
- PHLDB2 (pleckstrin homology like domain family B member 2)
- RBM25 (RNA binding motif protein 25)
- PKM (pyruvate kinase M1/2)
- FNDC3B (fibronectin type III domain containing 3B)
- ATG7 (autophagy related 7)
- ATXN1 (ataxin 1)
- RPL37A (ribosomal protein L37a)
- NEMF (nuclear export mediator factor)
- SMIM44 (small integral membrane protein 44)
- TAPBP (TAP binding protein)
- ITSN1 (intersectin 1)
- P4HB (prolyl 4-hydroxylase subunit beta)
- RPS8 (ribosomal protein S8)
- ATP2B1 (ATPase plasma membrane Ca2+ transporting 1)
- ETV6 (ETS variant transcription factor 6)
- TAS2R14 (taste 2 receptor member 14)
- CCND1 (cyclin D1)
- SERBP1 (SERPINE1 mRNA binding protein 1)
- DCUN1D4 (defective in cullin neddylation 1 domain containing 4)
- TBC1D8 (TBC1 domain family member 8)
- AP1S3 (adaptor related protein complex 1 subunit sigma 3)
- DEK (DEK proto-oncogene)
- TUBA1B (tubulin alpha 1b)
- VCL (vinculin)
- ADARB2 (adenosine deaminase RNA specific B2 (inactive))
- CAPZB (capping actin protein of muscle Z-line subunit beta)
- ZNFX1 (zinc finger NFX1-type containing 1)
- BASP1 (brain abundant membrane attached signal protein 1)
- EXOC4 (exocyst complex component 4)
- CACNA2D1 (calcium voltage-gated channel auxiliary subunit alpha2delta 1)
- RPL9 (ribosomal protein L9)
- RPS6 (ribosomal protein S6)
- CLDN1 (claudin 1)
- BMP5 (bone morphogenetic protein 5)
- PMP22 (peripheral myelin protein 22)
- CBX3 (chromobox 3)
- RPL18 (ribosomal protein L18)
- NME2 (NME/NM23 nucleoside diphosphate kinase 2)
- HSP90AA1 (heat shock protein 90 alpha family class A member 1)
- RPLP2 (ribosomal protein lateral stalk subunit P2)
- EFNA5 (ephrin A5)
- RPS10 (ribosomal protein S10)
- CD2AP (CD2 associated protein)
- PHF14 (PHD finger protein 14)
- HSPA5 (heat shock protein family A (Hsp70) member 5)
- ATRX (ATRX chromatin remodeler)
- RPS27A (ribosomal protein S27a)
- DDX46 (DEAD-box helicase 46)
- CALD1 (caldesmon 1)
- RPL27 (ribosomal protein L27)
- COMMD10 (COMM domain containing 10)
- RPS29 (ribosomal protein S29)
- DDX27 (DEAD-box helicase 27)
